BRD-K99616396_S1032_HEPG2_6.0_h_10.0_um
Homo sapiens, Harmonizome dataset LINCS L1000 CMAP Signatures of Differentially Expressed Genes for Small Molecules

Set type: small molecule perturbation
Association: gene-small molecule associations by differential expression of gene following small molecule perturbation
Measurement: gene expression by L1000 assay

Increased expression (68):
- MT1X (metallothionein 1X)
- ITM2A (integral membrane protein 2A)
- CCN2 (cellular communication network factor 2)
- PTGDS (prostaglandin D2 synthase)
- CEACAM6 (CEA cell adhesion molecule 6)
- CST3 (cystatin C)
- KLF4 (KLF transcription factor 4)
- NQO1 (NAD(P)H quinone dehydrogenase 1)
- SLC27A2 (solute carrier family 27 member 2)
- CTSH (cathepsin H)
- PLAT (plasminogen activator, tissue type)
- FGF13 (fibroblast growth factor 13)
- KLF2 (KLF transcription factor 2)
- KRT19 (keratin 19)
- LEF1 (lymphoid enhancer binding factor 1)
- TPSB2 (tryptase beta 2)
- SLIT2 (slit guidance ligand 2)
- MLPH (melanophilin)
- SFN (stratifin)
- TNFRSF21 (TNF receptor superfamily member 21)
- CXCL8 (C-X-C motif chemokine ligand 8)
- SMAD3 (SMAD family member 3)
- CDKN1C (cyclin dependent kinase inhibitor 1C)
- ELOVL5 (ELOVL fatty acid elongase 5)
- MYO6 (myosin VI)
- FMO2 (flavin containing dimethylaniline monoxygenase 2)
- TOX3 (TOX high mobility group box family member 3)
- TGFBR3 (transforming growth factor beta receptor 3)
- ATF3 (activating transcription factor 3)
- HIGD1A (HIG1 hypoxia inducible domain family member 1A)
- TPSAB1 (tryptase alpha/beta 1)
- PLBD1 (phospholipase B domain containing 1)
- F2RL1 (F2R like trypsin receptor 1)
- MYH11 (myosin heavy chain 11)
- AGR2 (anterior gradient 2, protein disulphide isomerase family member)
- NTRK2 (neurotrophic receptor tyrosine kinase 2)
- GEM (GTP binding protein overexpressed in skeletal muscle)
- EGR3 (early growth response 3)
- MBP (myelin basic protein)
- TM4SF1 (transmembrane 4 L six family member 1)
- SLC19A2 (solute carrier family 19 member 2)
- DUSP5 (dual specificity phosphatase 5)
- EGR1 (early growth response 1)
- CD58 (CD58 molecule)
- TJP2 (tight junction protein 2)
- EZR (ezrin)
- COL14A1 (collagen type XIV alpha 1 chain)
- PMP22 (peripheral myelin protein 22)
- SERPINE1 (serpin family E member 1)
- PHLDA2 (pleckstrin homology like domain family A member 2)
- TGFBR2 (transforming growth factor beta receptor 2)
- LIF (LIF interleukin 6 family cytokine)
- FOSL1 (FOS like 1, AP-1 transcription factor subunit)
- MT1G (metallothionein 1G)
- DUSP10 (dual specificity phosphatase 10)
- APOD (apolipoprotein D)
- AREG (amphiregulin)
- GATA6 (GATA binding protein 6)
- MAP7 (microtubule associated protein 7)
- IER3 (immediate early response 3)
- PHLDA1 (pleckstrin homology like domain family A member 1)
- 1060P11.3
- IGFBP7 (insulin like growth factor binding protein 7)
- S100A11 (S100 calcium binding protein A11)
- GPR137B (G protein-coupled receptor 137B)
- LTF (lactotransferrin)
- CHIC2 (cysteine rich hydrophobic domain 2)
- NUP98 (nucleoporin 98 and 96 precursor)

Decreased expression (29):
BCAM, CDC50B, CIAO3, CRABP2, FABP4, ID1, IGL, JCHAIN, KIF20A, KMO, LEPR, MFAP2, MME, NDFIP1, NEB, OPN3, PCK1, PEG10, PLA2G2A, PRKCA, RARRES2, SLC16A1, SLC2A5, SOX11, TCF4,
TMT1A, TNNT1, TSPAN12, ZNF395
